Organism: Homo sapiens
Source: Harmonizome dataset Tahoe Therapeutics Tahoe 100M Perturbation Atlas
Set type: drug perturbation
Association: gene-drug perturbation associations by differential expression of gene following drug perturbation
Measurement: gene expression by RNA-seq

Increased expression (100):
MYH9 MT2A VEGFA LOC112694756 HNRNPA2B1 SRRM2 TMSB4X TNIP1 EEF2 DDX41 SHB NUMA1 SMAD3 PELO RPL3 HNRNPA1 HNRNPH1 SLC2A1 PRRC2C NFKBIZ HIVEP2 PLEC ITGA3 FLNA NONO
SFTPA2 BNIP3 SMOX APLP2 SUPT5H ARGLU1 AKAP12 HLA-C NCOR2 SLC6A6 TMSB10 MIDEAS AFDN RPL37 HLA-B CEP250 EEF1G SF3B1 HUWE1 HDGF TRIO BHLHE40 FOSL1 CPNE1 PRKAR1A
ANGPTL4 HSPA8 MAP4K4 SON GBE1 HRNR ST3GAL1 SQSTM1 GIGYF2 ACBD3 ZMIZ1 SYNJ2 SDC4 FOSL2 PRELID2 MSN SEPTIN2 HNRNPUL1 NDRG1 GOLGA2 RPS27 ACTN1 INTS1 ARAP1 ACIN1
ACADVL NFE2L1 CNOT12 BCL3 DOCK5 YBX3 HIPK2 MEF2D PNN MPRIP IQGAP3 EEF1A1 TBC1D22A GUK1 PDCD6 NIBAN2 HLA-A MGAT5 PLOD2 DBN1 AHDC1 TGM2 KMT2D SUPT6H CAB39

Decreased expression (100):
GAPDH CYP1B1 HSPA5 FN1 CXCL8 PTGS2 HSP90B1 CANX NRG1 NAMPT ERO1A ITGA2 ARID4B MKLN1 ZSWIM6 TPT1 NUCKS1 IER3 S100A10 HSP90AA1 RICTOR PABPC1 RAB1A TXNIP WAC
ASH1L HIF1A ATP2B1 VIM RTN4 TFPI2 NIPBL SCD JMJD1C PLEKHA5 MBNL1 LOC102724023 ZFP36L1 H1-0 ITGA1 ANKRD28 KMT2E EPS8 LCORL RAB7A ABL2 PDIA3 TMEM263 TMEM156 QKI
RBPJ GNAS HMGA1 TM4SF1 SYT1 PSMD14 HMGA2 OSBPL8 NEK7 UBC SOD2 SEPTIN7 MAP4K5 PARD3 MAP1B SMURF2 ARL6IP1 RPS24 DSTN SPAG9 STAU1 FTL SLC38A2 TAX1BP1 KDM5B
RPS23 EXT1 NCOA7 PTK2 VCL PDE4D PLEKHB2 PTMA WASF2 RLF MTDH SSBP2 DNM1L KMT2C PARP14 ASPH RAB3GAP1 MAP3K2 RPS8 RASAL2 ZNF217 CD55 AP3B1 TXNRD1 HILPDA

Set: Fumaric acid_SW 900
Fumaric acid perturbation in SW 900 cell line (Tahoe Therapeutics)
